CPC005 MCF7 6H-ala-ala-phe-cmk-10.0
Homo sapiens, Enrichr library LINCS L1000 Chem Pert

Set type: genes differentially expressed after treatment with a drug or compound
Resource: https://clue.io/

Up-regulated or higher (16):
AP3S2 ASPN CAPN10 CLEC10A CNOT1 CNPPD1 COL10A1 DLGAP1 DNMT1 EP300 HEXB IMPDH1 NOP14-AS1 OXA1L PLPBP PTK2B

Down-regulated or lower (8):
- ADA (adenosine deaminase)
- BEX4 (brain expressed X-linked 4)
- BPESC1 (blepharophimosis, epicanthus inversus and ptosis candidate 1)
- BRF2 (BRF2 general transcription factor IIIB subunit)
- GPR65 (G protein-coupled receptor 65)
- TP53BP1 (tumor protein p53 binding protein 1)
- ZXDB (zinc finger X-linked duplicated B)
- ZXDC (ZXD family zinc finger C)
